Gene list: CPC012 ASC 24H-BRD-K32896438-10.0
Species: Homo sapiens
Database: Enrichr library LINCS L1000 Chem Pert
Set type: genes differentially expressed after treatment with a drug or compound
Resource: https://clue.io/

Up-regulated or higher (86):
ACSBG1, CASP8, CNTN1, C5, ZNF93, CENPC, XBP1, DICER1, IGHM, APOO, CHMP6, EMC7, FAM149B1, AQP1, HNRNPH2, NUSAP1, CHAF1B, ZNF84, POLR1HASP, ADCYAP1, ZNHIT1, HNRNPM, DPM2, CFH, ATP1A1,
TCERG1, COMMD8, UBE2C, ELOVL5, HSP90B1, DMAC2, DNAAF2, ACTG1, FOXC2, BSPRY, CTSB, ZNF586, E2F2, NOS3, GYS1, CHMP1B, ZPBP, AKR1B1, APEH, CEP72, ANXA11, NREP, BEX4, CCR9, HNRNPDL,
CLDN7, SMC1A, ZNRF4, PSIP1, ZRSR2, CHCHD7, HLA-B, HSPH1, PTMA, AURKA, ZP2, UBE3B, PMM2, ATXN10, RFX5, CCL25, HOMER2, HNF4G, CACNA1G, EPN2, NR4A2, ZNF839, STK38, JPT2, CDH4,
PHKB, CARMIL1, MELK, B3GNT1, ATP2C1, PHGDH, AGO2, UBQLN2, CDC40, HEMK1, SH3BP5

Down-regulated or lower (56):
AFM, APMAP, ATP6V0E1, ATP7A, ATP9A, ATXN2, BAZ2A, BBS10, BCKDHB, BFAR, BHLHE40, BPIFA1, CAPN1, CCL22, CCL8, CD1B, CDC14A, CDC14B, CDS2, CHN1, CIAPIN1, CLCN7, CLEC5A, CMA1, COLEC12,
DLEC1, DNAH3, EFCAB14, ENPP1, FAM184A, FOXG1, GABPA, GFAP, GHR, HGF, HOXA6, HPCAL4, ICAM3, ITGB3, JMJD7, KCNK5, LRRC41, MAPK13, MFSD1, NCK2, NTRK2, PDZK1, PNLIPRP2, PSTPIP1, RMC1,
ST3GAL6, ZSCAN2, ZSCAN5A, ZWILCH, ZXDB, ZXDC
